# CPC010 HCC515 6H-medroxyprogesterone-10.0

Organism: Homo sapiens
Source: Enrichr library LINCS L1000 Chem Pert
Set type: genes differentially expressed after treatment with a drug or compound
Resource: https://clue.io/

Up-regulated or higher (46):
ADH5 ADRA1A AKR1C1 APEH ARFIP1 ARID5B ARL3 ASB4 ATG3 BNIP3L BTBD2 BTF3P11 CASP6 CDK10 CEP85 CLTB COPZ2 CYP2W1 DNAJA2 ECEL1 EGFR EPHB1 EPS15 EPS8 FGFR4
FZD9 GLP2R IFT74 IL16 IMPG1 INF2 ING1 ITGB3 LAP3 LGI1 MKNK1 NPBWR2 NR2F6 PCM1 PHKB PMP22 PNLIPRP2 SMNDC1 TMED10 TRIM13 WIPF2

Down-regulated or lower (41):
ABCA5, ABCA6, ACKR4, ACTB, ALDH7A1, APOOL, ATP2A3, CALU, CAT, CCDC40, CCHCR1, CCL5, CEP68, CLU, CPNE6, CPOX, CYLD, DCPS, DPYSL4, DTX2, EHMT1, ENSA, EYA2, FTSJ1, H2AC11,
HES1, HLF, HLTF, HSPH1, IFNW1, KBTBD11, MELK, MIA2, NOX4, OLFML2B, PYGL, RAB11FIP2, RRP1B, TAOK2, ULK2, ZNF821
